Organism: Homo sapiens
Source: Harmonizome dataset NIBR DRUG-seq U2OS MoA Box Gene Expression Profiles
Set type: drug perturbation
Association: gene-drug perturbation associations by differential expression of gene following drug perturbation
Measurement: gene expression by RNA-seq

Increased expression (2):
RPS9, COX7C

Decreased expression (6):
- SMPDL3B (sphingomyelin phosphodiesterase acid like 3B)
- SLC25A4 (solute carrier family 25 member 4)
- HMX2 (H6 family homeobox 2)
- ARCN1 (archain 1 coat protein complex I subunit delta)
- SPG7 (SPG7 matrix AAA peptidase subunit, paraplegin)
- USP3 (ubiquitin specific peptidase 3)

Set: OF-28-PH15_10uM
Dose=10uM, 4-(3-tert-Butylamino-2-hydroxypropoxy)benzimidazol-2-one, beta3-Adrenoceptor Agonists targeting ADRB3 (Novartis, 2687)
Link: https://pubchem.ncbi.nlm.nih.gov/compound/2687
